DMRTA2 OE MOUSE GSE25179 CREEDSID GENE 2203 DOWN
Mus musculus (genes given as human orthologs), ChEA3 benchmark signatures

Content: genes that go down after a single transcription factor is knocked out, knocked down or overexpressed (GEO study)

Genes (209):
CLASRP ADCYAP1 CYP26B1 GRIA2 NRN1 CABP1 PLCE1 DUSP26 TMTC2 CELF5 UNC5D SHOX2 NEFL RTBDN TFAP2B SFRP2 JAZF1 PTPRZ1 EBF1 SEPTIN4 SCG2 GRIA1 SNAP25 MAN1C1 BARHL2
FAM163A ACHE LRP4 CRABP1 VAT1L SMOC1 SNHG11 IRX4 CSDC2 FAH PAX3 KCNH2 KCNC2 GBX2 PMP22 NPR2 BCL6B SP8 TPH1 CRNDE TPPP3 NXF3 COL3A1 ZMAT4 CARTPT
DMRTA2 TLX1 MYCBPAP VAV3 DMRTA1 JAKMIP3 DLX1 RUNX1T1 PRIMA1 NHLH1 PFKP CDH8 SNCG SMPDL3A TFAP2A-AS1 FEZF1 RALYL FGD5 PCYT1B ACSF2 NDST3 GRM3 SLC16A3 MAP6 GDPD2
GRM4 NRBP2 BRSK1 MEIS1 TOX RFTN2 NDNF TAL1 SLC30A3 SALL3 LRRC75B SUSD5 ITIH3 GGT7 NKX2-2 OTX1 H2BC27P SKIDA1 GPR61 MARCHF1 TSPOAP1 THSD7A PPP1R17 PGM2L1 ACOT1
WNT7B SYT4 PRDM8 SOSTDC1 GNG3 LBX1 TXLNB TMEM130 LMO3 MAB21L1 ASIC1 VAX2 PNOC S100A16 GAD2 FOXN4 CFAP144P1 ENO2 MOXD1 LRATD1 NEUROG1 EN2 PAX7 PAX6 CHGB
VSTM2L SKOR1 EPHA10 PMFBP1 LRRC36 PAQR4 MFSD2A WFDC1 GLRA1 LAMP5 PEG10 CCNO ADGRV1 GSX1 RTN4RL1 AGAP2 STK33 HS3ST3A1 MAB21L2 GAD1 UNCX KHDRBS2 IRX3 RSPO3 TSTD1
PLS1 GRM2 DMRT3 ODAD4 POU4F1 TFAP2E PSD2 RESP18 RTN4RL2 SEMA6B PLCH1 MYH3 ONECUT1 TGFBI MXRA7 ADGRG6 FIBCD1 ISL1 POU3F4 A2M LIN7A PDK4 NR2E1 ACTN2 ITM2A
BNC2 MEIS2 CALY DRGX NEFM MIRLET7D ABCA7 SOX21 COL9A1 DTX4 VIT CELF6 FZD8 ZFHX4 NEUROD1 ADGRA1 CHRNA4 SIX3 CRHBP PTF1A TFAP2D FMN2 DSCR8 SST TSPAN18
CYGB TNNI3 RNASEL ZIC1 DLX2 ACTC1 CNPY1 YPEL4 NECAB2
